Organism: Homo sapiens
Source: Enrichr library Disease Perturbations from GEO
Set type: genes differentially expressed in disease samples or models against controls
Resource: http://www.ncbi.nlm.nih.gov/geo/

Up-regulated or higher (279):
ABCA1, ABTB1, ACAP1, ADAR, ADIPOR1, AHSP, AIF1, ALAS2, ALDOA, ALOX5AP, ALPL, ALPP, ANPEP, ANXA1, APMAP, AQP9, ARHGAP9, ARPC2, ASAP1, ASGR1, ATG16L2, ATP5F1E, ATP5ME, ATP5MG, ATP5PO,
ATP6V0A1, ATP6V0D1, ATP6V0E1, BASP1, BCL6, BIN2, BLOC1S1, C19orf38, C5AR1, CA1, CA4, CAMP, CD14, CDA, CFLAR, CHURC1, CKAP4, CKLF, CLEC12A, CMTM2, COMMD6, COX6B1, COX7A2, COX7C, COXFA4,
CRISPLD2, CSF3R, CST7, CTSA, CTSB, CTSD, CXCR1, CYBA, CYBC1, CYSTM1, DBI, DCAF12, DEFA1B, DEFA4, DNAJC28, DYNLT1, DYSF, EEF1A1, EIF2AK1, ELANE, ELOB, EPSTI1, F5, FAU, FCER1G,
FCGRT, FCN1, FFAR2, FKBP5, FLOT1, FLOT2, FOLR3, FOXO3, FOXO3B, FOXO4, FPR1, FUT7, GAPDH, GLIPR1, GLRX, GLRX5, GMFG, GNS, GP1BB, GPSM3, GRINA, GRN, GSPT1, GSTO1, GUCD1,
H2AC20, H4C3, HBD, HBG1, HBG2, HERC5, HINT1, HK3, HLA-A, HLA-B, HLA-E, HLA-F, HLA-H, HSPA6, IFI30, IFI44L, IFI6, IFIT1, IFIT2, IFIT3, IFITM1, IFITM3, IGF2R, IGSF6, IL17RA,
IL18, ISG15, ITGA2B, KAT6A, KRT1, LAMTOR4, LAPTM5, LCN2, LCP1, LGALS1, LILRA5, LILRB3, LPAR2, LTB4R, LTF, LY96, MAGT1, MBD6, MBOAT7, MCEMP1, MIMS2, MKRN1, MLKL, MMP25, MMP9,
MNDA, MPP1, MS4A6A, MSN, MSRB1, MSRB2, MTARC1, MX1, MYH9, MYL6, MYO1F, NAA38, NAGK, NCF2, NDUFA1, NDUFB2, NIBAN1, NOP10, NRDC, NRGN, NUP214, ORM1, PADI4, PAK1, PFDN5,
PGD, PGGHG, PGLYRP1, PI3, PITHD1, PLBD1, PLCB2, POLE4, PPBP, PPP2R5A, PSMB1, PYGL, QPCT, R3HDM4, RAB24, RACK1, RGL4, RHOA, RIPOR2, RNASE2, RNASE6, RNF10, RNF222, RNF24, RPL11,
RPL13AP6, RPL22, RPL26, RPL27, RPL3, RPL30, RPL31, RPL35A, RPL36AL, RPL39, RPL4, RPL9, RPS10, RPS14, RPS15A, RPS17, RPS18, RPS20, RPS24, RPS25, RPS27, RPS27A, RPS29, RPS5, RPS6,
RXRA, S100A11, S100A4, S100A6, S100A8, S100A9, S100P, S1PR4, SAT1, SELENBP1, SELL, SEMA4A, SERF2, SERPINB1, SLC16A3, SLC25A37, SLC2A3, SLC4A1, SLPI, SMAP2, SNRPG, SORL1, STRADB, STX10, SVBP,
TBL1X, TENT5C, TIMP1, TMA7, TMEM158, TNFSF10, TNFSF13B, TOMM7, TPT1, TSPO, TXN, UBALD2, UBC, UBL5, UBR4, UQCRQ, USP10, VAMP8, VCAN, VCF1, VIM, VWCE, WASF2, XPO6, YBX3P1,
YPEL3, ZBED8L, ZNF14, ZYX

Down-regulated or lower (321):
GZMB, FTL, SNCA, SSU72, EEF2, PCID2, RPL38, PFN1, NDUFS7, HSPA8, SLC25A39, FAM120A, FXYD5, EOMES, EIF4A2, TMEM59, HCST, PRF1, NDUFA3, CRKL, HCP5, RPL8, PIK3IP1, CALM3, ARHGEF3,
EFHD2, FCGR3B, DOCK2, ATP6V0E2, FRMD8, RPL12, MXD4, VPS51, DNAJA3, RUNX3, CD2, RBM22, ETS1, LYL1, TSC22D4, GIMAP4, HDAC1, LYZ, GHITM, BHLHE40, ARHGEF18, CCNI, KRTCAP2, FNBP1, ZFAND5,
HLA-DMB, KLF2, PGRMC1, BICD2, FGD3, CEBPD, UBXN4, NHERF1, GNB1, EIF3F, NCOA4, SLC25A6, RPS11, QARS, RPL13AP3, IST1, CNDP2, SARAF, AP2S1, CENPB, CD8A, SARS1, SRSF9, CCND3, PSMB10,
ISG20, TMEM71, PRR14, TNFRSF14, RPLP0, CXCR2, SIRPA, SLC25A3, PABPC1, ECH1, PPP1R18, DNMT1, UBB, YJU2B, FAM110A, PHRF1, LSM2, CALM1, NDUFB8, RPL13A, MBP, TMEM230, C5orf15, TRAM1, CD81,
ALKBH5, CTDSP2, RPL5, ADD1, TMBIM6, NUP62, PSMG2, PUF60, LASP1, BRD2, JUND, TAF15, STK38, NKG7, CAB39, CD46, LFNG, PCBP2, RPS19, NFE2, PSME2, PTBP1, RPS4Y1, RPS4X, CST3,
COX5A, RGCC, PSAP, TNFRSF25, RAC2, ITK, PGK1, LITAF, GSTP1, GVINP1, EIF3L, COX4I1, PLEKHF1, YY1, RPS28, ARHGAP1, CIB1, HNRNPM, CMTM7, CD96, ANXA5, MAPRE1, TPRG1L, ARPC5L, FCMR,
FCER1A, CNBP, PDHB, RPL10, DDX5, PHF11, ID2, JMJD8, DUSP1, PLVAP, RAB2B, HNRNPH1, GZMK, GNLY, GZMA, BTBD2, CFD, PLEK, GNAS, HNRNPC, NKTR, DBNL, SF3B2, RNASET2, NDEL1,
TUBA1B, IMP3, TNFRSF1B, BIN1, HLA-DMA, CD37, GABARAPL2, TMEM87A, MAP3K7CL, EVL, COX8A, FGR, TESC, ARHGDIB, TRABD, AKNA, CD6, SNRPB, RAB11A, ATP5F1A, ACTG1, OGA, TPM3, RNF149, BTG2,
CD247, ECHDC2, BTG1, PCBP1, ODC1, OAZ1, PIM1, RPS16, CD74, NOP53, WAS, HNRNPD, IL10RA, PPP1R15A, CFL1, ZDHHC8, SPOCK2, PRAG1, YWHAQ, HLA-DRA, ACTB, BACC1, KLF13, TMEM179B, NINJ1,
MYO1G, DAZAP2, ITM2B, GLIPR2, RAB7A, CEBPB, CCR7, PRKCH, RPS12, IL2RB, HIGD2A, ITGB2, MRPS6, TACC1, CRIP1, WBP2, DGUOK, RCC2, IRF8, RPL19, RNA28S5, GUK1, SRF, CYTH1, HBB,
GZMH, SH2B3, ACTR2, GTPBP6, UBA52, CHMP1B, RBM5, PAXX, POLR2A, PRKAR1A, RPS3, ANP32B, EIF4A1, MFNG, HDC, MAPKAPK3, WASHC1, ALDH9A1, LAMP1, HBZ, CDC37, HLA-DRB4, HBA1, PLAAT4, ZFP36,
PSME1, VPS37C, HLA-DPA1, CSF1R, NUCB1, TMEM43, FGFBP2, LCP2, TAP1, SPCS1, CTSW, ARHGAP45, DDOST, HAGH, SLC75A1, CCL5, RPLP2, SCAP, YWHAH, SRSF6, HPS6, NDUFS8, G3BP1, ATP5F1B, STARD7,
TXNIP, TGFBI, DNM1P46, SUMO3, ATP5MC2, MDH2, RASAL3, RBL2, IRF1, SLC25A5, SEPTIN9, MTCH1, PRDX1, SINHCAF, RALGDS, CDKN1B, STMN3, SRSF5, EMP3, RPL15, NPC2

Set: rheumatoid arthritis DOID-7148 human GSE15573 sample 904
Study: GSE15573
